Organism: Homo sapiens
Source: Enrichr library Disease Perturbations from GEO
Set type: genes differentially expressed in disease samples or models against controls
Resource: http://www.ncbi.nlm.nih.gov/geo/

Up-regulated or higher (318):
CTSC, COTL1, IFITM3, CMTM6, PLA2G2A, CTSB, FXYD5, GLRX, BST2, FHL2, RNASET2, ANXA5, B2M, FUCA1, TUBB, PARK7, ACTN4, TMEM176A, NME1, LITAF, CA2, HLA-DRB5, JTB, GOLM1, RPL39,
LDHA, HSP90AA1, ATP1B1, ACTG1, RPS24, COL4A1, ELF3, H3P6, LRRC59, MISP, CD63, MMP7, PRSS2, ANPEP, KRT18, OS9, RPS26, IFI30, GARS1, CLDN3, PPIB, LGALS3BP, TMSB4X, RHOC, HLA-DPA1,
BUD23, ASS1, S100P, HYOU1, TMC5, UBD, HLA-DMB, RPL19, KRT6C, GCNT3, CEACAM5, CTSH, ATP1A1, C1S, KLF2, RPN2, EEF1G, KRT8, PTMAP5, NUCLEOLIN, TM9SF2, SPINT2, TSPAN1, SPARC, SLC39A14,
CEBPB, PRR13, CFL1, HSPD1, MLPH, HLA-A, CYBA, TMEM97, COL1A2, EEF1A1P9, HLA-E, IFI27, LAPTM4B, SERPINA1, APOC1, CYCS, BOLA2, TMED10, HSP90AB1, NQO1, SLC44A4, TMEM258, TAF10, CD55, CCL18,
LIPF, ATP5F1E, RAP1B, PTMA, CSNK2B, TFF3, PSMB9, TSPAN3, IGKC, HMGB1, HMGN3, PTPRK, HNRNPA1P10, PRSS3P2, FSTL1, ABHD11, VOPP1, PRR15L, TAPBP, YWHAB, IGFBP3, HSPA1A, IFITM1, RPS20, PLAAT4,
ARL6IP1, FCGBP, HLA-G, ATP5MF, HLA-C, KDELR2, CD24, TPT1, SPINK1, HLA-DMA, MXRA5, ARPC1B, ANXA10, RPS27L, EIF4A1, DSG2, RPS3, MUC5AC, KRT19, P4HB, LUM, MMP2, C1R, PDIA6, COL5A2,
SDC4, EFNB2, ATF3, IGL, C4A, AOC1, HLA-DRB1, GSTO1, CDH17, PSMB4, SRI, TMEM176B, PDIA3, TRIB1, PLOD3, TFRC, ADAR, THBS2, MDK, SSR2, GTF3A, BLOC1S5, COL3A1, PPIA, CTSE,
CDK4, SEL1L3, UBA1, FOS, LAMA3, TESC, HDGF, ISG15, POSTN, SEC61G, NACA4P, GPRC5A, S100A4, PLS1, PSCA, TIMP1, RPLP1, RPL32, SERPINA3, LGALS4, LGALS3, MAGED1, HLA-DRA, CLIC1, PFN1,
HMGCS2, S100A6, TMSB10, TFF1, RPLP0, SOD3, MIR1244-3, POMP, IFITM2, IGLC7, RPL34, SERPINH1, LSR, FTL, SYNGR2, ANXA4, LAMB3, MVP, OLFM4, TAGLN2, MMP1, EEF1D, ANXA2, FOSB, TSPAN8,
BACE2, CTSA, TFF2, APMAP, PIP4K2C, DDX39A, HDAC1, GREM1, PGA3, PGC, NOMO2, SSR4, PTP4A2, LEFTY1, PTBP1, COL6A3, HSPA5, KRT20, ACTB, EIF3CL, SOX9, AGR2, VCAN, RPN1, TM4SF1,
PTGES3, RPS18, CYAT1, VAPA, EPCAM, IER3, HLA-DPB1, DMBT1, IGK, CDH1, MUC13, CD74, IER2, RPL23A, LYZ, IL32, MUC1, TOMM6, EIF3B, HLA-J, SDCBP, DDIT3, LCN2, TGFBI, HNRNPAB,
TUBA1B, IGLV1-44, HEXB, PSMB3, GPX2, HMGN2, HLA-F, PRSS1, HLA-B, DDAH1, CEACAM6, MUC2, FDFT1, MYL12B, WFDC2, REG1A, MARCKSL1, TSPAN13, KRT17, LASP1, MORF4L2, COL1A1, CXCL1, PSME2, AKR1C3,
A2M, TUBA1C, CHCHD2, TNFRSF21, REG3A, CLDN18, BCAP31, NNMT, IGHG2, C3, BTN3A2, CERS2, IDH1, NPM1, TENT5A, HSD17B2, HNRNPA2B1, GFPT1

Down-regulated or lower (282):
FNBP1, LTA4H, FGFBP1, NAGK, HEBP2, LYPD3, CCN2, PCP4, FLG, ALDH2, PERP, BCHE, NFE2L2, CNBP, RAP1A, VAT1, GSTA4, GLUL, GPM6A, ABLIM1, ATP5PF, S100A7, PDLIM3, FAU, RPL3,
GSN, LY6D, ANXA8, ANKS1A, RPS25, CD9, ATP5F1A, KRT13, DSG3, PPL, SEC31B, RHOA, COXFA4L2, RPS4Y1, ALDH9A1, GIPC1, CRYBG1, NACA, RPL29, ZNF185, CST3, PCBP1, KRT6B, FMO2, MYLK,
KRT15, GNA15, KRT5, IMPA2, RTL8C, CRISP3, CCDC69, SLURP1, AKR1B10, KRT6A, AQP3, PBX1, UQCRC2, RPL15, GJA1, RGS2, LMOD1, UBE2G1, PGD, HSPB1, RAB25, EMP1, YPEL5, CIRBP, YBX3,
SMTN, UBC, RPL22, IL1RN, KLK13, ILK, PDHB, LRP10, AHNAK2, TAGLN, AQP1, QARS, SPARCL1, RPL4, SERPINB3, CITED2, PDLIM2, PKIG, GPD1L, ALDOA, HIGD1A, CSDE1, PTGS1, AHNAK, SLIT2,
DHCR24, TGFB1I1, FOXF2, RPLP0P6, SLC25A6, ECM1, DSTN, PLP2, EIF1, COX7B, DYNLL1, CFD, PRKAR2B, GPX3, TPD52L1, TGM1, INPP5A, TPM1, DES, CALM1, AOC3, SNX3, RND3, ZFAND5, CD59,
TPBG, CLTB, PPP1R3C, CCNI, EEF2, CRCT1, SPRR1B, KRT16, TSC22D3, UBE2E1, SPRR3, CLIC3, TMPRSS11D, KLK12, MXRA7, CHRDL1, MXI1, UGP2, GRN, RPL17, PABPC1, MKNK2, POLR2J2, MT1X, GOT2,
RPL18AP3, CAST, CRYAB, PDK4, TCEAL1, CAV1, FABP5, RPL7A, TMPRSS11E, TP53I3, KLK11, ACTG2, KLK8, MYH11, RLIM, EIF3L, EPHX3, MALL, TUBA1A, DCTN3, PALLD, PLN, CLCA4, HSPA2, CSTB,
TRIM29, KCNMB1, PITPNB, MAFB, S100A9, STON1, ATP5PD, SERPINB1, S100A14, DSP, FLNC, EEF1B2, CKB, RPL13AP6, PRELP, CASQ2, SPINK5, SERPINB2, CALML3, EIF4A2, ANXA1, S100A2, NPTN, BAG3, PRDX6,
VDAC2, NCOA4, HK1, RPL10A, CAP2, ALDH3A1, HOPX, BEX3, TIPARP, KRT4, MMADHC, CRNN, FLNA, VPS4B, SPRR2B, COX8A, ATF4, TSPO, LGALS7B, SPRR1A, BTF3, HBA1, DAAM2, CNN1, RRAGA,
HADHB, DHRS1, DEFB4A, SVIL, OAT, HSPB8, TUBB6, S100A8, NIBAN1, LPP, BTG2, MT2A, MAL, PPP1CB, CSRP1, SLC25A3, RNH1, RPS5, SCEL, FHL1, FAM162A, COX7A1, TECR, LAPTM4A, GYG1,
CORO1C, CCNG1, TPM2, ARPC2, GPI, AKR1C2, MYL9, SPRR2C, TXNIP, GAPDH, ATP1A2, PPP1R12B, PGAM1, RAB11A, SYNM, VCL, HCAR3, TGM3, IVL, PRUNE2, ADH5, CRABP2, VPS26A, KRT1, TRIM16,
RHCG, PKP1, MAOB, FERMT2, LY6G6C, ATP5PB, CSTA

Gene set: Adenocarcinoma of esophagus C0279628 human GSE1420 sample 164
Study: GSE1420
